Organism: Homo sapiens
Source: Enrichr library RNAseq Automatic GEO Signatures Human
Set type: genes differentially expressed between conditions of a GEO RNA-seq study

Up-regulated or higher (250):
AC006486.9, AC255361.1, ACTB, ACTG1, ADGRV1, ADI1, AKAP13, ANKRD1, ANKRD30BL, ANXA1, ARC, ASF1A, ATF5, B4GALT5, BAMBI, BASP1, BAZ1A, BIRC6, BLMH, BMPER, BRD2, BRMS1, BRPF3, BTN2A1, CA2,
CALCB, CALR, CARMIL2, CCN1, CD44, CDKN1A, CDKN2B, CDKN2C, CDYL2, CEMIP2, CFAP44, CH17-5A7.1, CHD2, CHD8, CHGB, CHPF2, CLCN4, COL17A1, CPEB4, CRAMP1, CREBBP, CRTAC1, CSF3, CTD-2550O8.5, DGKK,
DHRS2, DNAJA1, DNASE1, DPYSL3, DST, DUSP1, DYNC1H1, EFR3B, EIF4G1, EIF4G2, ELOA, EMC10, EMILIN2, ENC1, EP300, EPAS1, ETV5, FAM13B, FAM222A, FAT4, FBN1, FGFR3, FKRP, FLNA, GADD45B,
GATA2, GBF1, GOLGA3, GOLGB1, GOSR2, GP1BB, GPHRB, GPR50, GPX3, GTSE1, H1-2, H2AC11, H2AC19, H2AC25, H2AC6, H2BC11, H2BC12, H2BC18, H2BC21, H2BC5, H3C10, H3C14, H3C15, H3C6, H4C14,
H4C8, H4C9, HCFC1, HECTD1, HECTD4, HERC1, HERC2, HEXIM1, HMOX1, HOXB6, HOXD10, HOXD9, HSP90AA1, HSPA8, HSPB8, HTT, HUWE1, ID1, ID2, ID3, ID4, IGF2R, INA, INHBE, ISY1-RAB43,
KANK2, KDM2A, KIF5C, KMT2A, KMT2C, KMT2D, LANCL2, LPCAT1, LRRC4, MACF1, MAFB, MAP1A, MDN1, MEPCE, MIGA2, MKI67, MON1A, MSX2, MT-ND2, MT-ND3, MTRNR2L1, MTRNR2L12, MYO10, NBPF10, NBPF12,
NBPF14, NBPF19, NBPF20, NCOA1, NEU1, NKTR, NOMO3, NOPCHAP1, NPLOC4, NPTX2, OAS3, PAX5, PCNT, PCSK7, PDPK1, PFDN4, PGBD5, PLCL1, PLEC, PLXNA3, POC1B-GALNT4, POLR2A, POLR3C, PRPF8, PRRC2B,
PRSS23, RAI2, RANBP2, RCBTB2, RGPD6, RIPK1, RNF145, RP1-34B20.21, RP11-1212A22.4, RP11-529K1.3, RP5-864K19.6, RRP12, RTN1, RUNX1, SAMD11, SCG3, SDSL, SERPINH1, SERTAD1, SGK1, SHB, SHISA2, SLC35A2, SLIT2, SMAD6,
SMAD7, SMG1, SMG1P3, SMG5, SMPD1, SON, SPAG5, SPEN, SPTAN1, SRCAP, SRRM2, SRSF6, STX3, SUPT6H, SYNDIG1, SYNE2, SYTL5, TAX1BP3, TBX3, TFIP11, TIAM1, TIPARP, TJP2, TMEM132E, TP53RK,
TRIP12, TRMT61A, TRRAP, TUBB3, TUBB4B, TUFT1, TVP23C-CDRT4, UBC, UBR4, UTP20, VCP, VWA5A, WDR1, WNK1, ZCCHC12, ZFYVE1, ZFYVE26, ZGPAT, ZNF107, ZNF28, ZNF304, ZNF480, ZNF503, ZNF778, ZZEF1

Down-regulated or lower (250):
SREBF2, CALD1, SLC39A10, RPL41, FADS2, GIPC3, ATF4, DDIT4, IGFBP5, BCHE, LGALS3BP, STARD4, QPRT, DIRAS1, RPLP2, NREP, SORD, SPRY1, NDRG3, L3MBTL3, TYRO3, HADH, DCAF16, SLC27A2, LAPTM4B,
SLC25A6, PDLIM1, ASIC1, MT-ATP8, AIF1L, CNTN1, EIF4B, MGAT3, RPS3A, LRRC8D, PTPRU, PRPS2, NCS1, FDFT1, AARS1, INSIG1, EEF1G, ELOVL5, TSPAN7, LRATD2, RPS2P5, RPL13A, TGFBR3, IL18R1, PTMA,
PBX1, LDLR, SLC44A2, AC010970.2, RPL18A, TMT1A, SLC47A1, LEPR, RPL7A, FADS1, RPL5, NIPSNAP2, CCNI, SHANK3, RGMA, EPB41L1, BNIP3, ALDH1A2, FKBP10, ADGRL1, RPL14, TET1, PRSS12, RPL4, CYP51A1,
AL031664.1, EEF1A1, CCNG1, ENTREP3, TUBB4A, SOX4, BCAT1, RACK1, STC2, PALM, IARS1, EEF2K, SCD, PAQR5, LINGO1, NPTX1, RPL10, HIP1, PTPRF, RPL29, CANX, DHTKD1, RPL15, PBX2, PTPN18,
CDRT4, SLC7A11, HMGCS1, RPL22, EEF2, GNG4, RPSA, EIF3L, CSPG5, SLC29A1, LRRC20, F2R, SCD5, FNDC10, NEFM, TGIF2-RAB5IF, TP53I11, PYGL, CKMT1B, SLC43A1, PDE9A, HMGA1, RPL32, RPS23, BHLHE40,
SLC39A14, RPS4X, DHCR7, SPOCK3, LOX, DNM1, RPL7, PGK1, SUCLG2, LPAR3, RPL23A, SLC37A4, B3GAT2, CTD-2116N17.1, ABCA2, IDH2, THEM6, AL513122.2, IRS4, LRP11, GJA1, LITAF, TOMM20, B4GALNT4, CEBPB,
SLC39A6, SLC16A14, TBL1XR1, GAMT, MARCKS, SEPTIN3, PYCR1, GPM6A, HNRNPA1, MSMO1, KCNQ2, ADCY3, NID1, KLF9, SGPP2, RPL10A, RGS10, MYCL, CFAP97, ASS1, NAP1L1, RP11-903H12.5, CBS, GLO1, ALDH1L2,
IDI1, CKMT1A, PKIA, PABPC1, PIK3R3, RPL12, SHMT2, COL25A1, PPDPF, SLC8A1, BRSK2, MATK, NME4, SLC1A3, PTK7, CTC-435M10.3, MSI1, PCDH18, MYC, GDF7, SDC3, ADAM11, ITPR3, ACSL3, ACSL4,
CAPN2, ANP32A, SYNGR1, NFIC, MEX3A, RIPOR1, GNAL, TFRC, SULF1, MKX, AC127070.1, RPS18, ABHD17C, ANXA6, RPS3, NGEF, SERPINF1, PDK1, OSBPL1A, RPS8, TSPO, GLA, RPL3, TUBB, RPLP0,
MAST1, PHGDH, PSAT1, AMOT, EYA1, TEX15, HNRNPA2B1, CDCA7, TSC22D3, BTBD2, RPS6, SNX33, LDHA, IDH1, PODXL, SQLE, NIPSNAP1, ZIC3, GNAZ, AMIGO3, SEPTIN5, DBNDD2, BTN3A2, SLC11A2, MTHFD2

Gene set: Rbm25 Inclusion Alternatively Exons GSE89140 2
Study: GSE89140
